Organism: Homo sapiens
Source: Enrichr library LINCS L1000 Chem Pert Consensus Sigs
Set type: genes differentially expressed after treatment with a drug or compound
Resource: https://maayanlab.cloud/sigcom-lincs/#/Download

Up-regulated or higher (248):
SLCO4A1, TGM2, UTP3, KRT7, TXNIP, SRRM2, EFNA1, YBX3, S100A9, ZNF185, RRP1B, FGB, ASS1, ACSL1, JCHAIN, CXCL14, CFB, CNIH4, BHMT2, PNN, FGA, MUC16, CCL2, TM4SF1, NREP,
RAB25, ASPN, LY6E, ZNF217, PLAAT4, USP3, PRR15L, GPATCH8, PCOLCE, CHMP4A, GAL, GCHFR, AZGP1, USP25, KRT18, TGDS, TLR4, ORC1, TRIM29, SYNE2, CA12, CXCL8, TEAD4, SCNN1A, HMGB1,
IGF2BP3, CNBP, ATF3, ALOX5, GPX3, FZD5, MMP7, TBC1D1, GABRE, DICER1, MTERF3, CAMK2N1, CASP10, TNIP1, CRIP1, ADARB1, DEFB1, SUPV3L1, MYC, KDM5D, INAVA, INPP5A, FUBP1, CDH16, EPS8L2,
TYMP, WEE1, IRAK3, CD52, IMPA2, KRT19, TF, BTG3, FGG, VAMP8, RHOF, PLK1, LAMB3, GULP1, P3H2, ICAM1, ODC1, RARRES2, SAMSN1, CIAPIN1, CKB, TRIB2, CX3CL1, PGGHG, SCGB1D2,
CCL20, MAGEA12, TFRC, SLC11A2, PCF11, SERPING1, PLCB1, PDZK1IP1, TMPRSS3, TMT1A, NUDT3, OSBPL11, PROM1, AHSG, SERPINB9, DDX3Y, PEG10, CDK6, GDF15, EMP3, BIRC3, MZB1, NETO2, GREM1, STUB1,
COTL1, SCD5, FLNA, IRS2, HOXB2, CXADR, ADAMTS3, IGFBP2, RRAS2, ID1, EIF4E2, PAEP, ALB, APOA2, SLPI, SMAD1, PLEKHF2, FKBP5, NFKBIA, SOCS1, DUSP1, ELF3, PPP1R1A, MAGEA3, TNNC1,
TCL1A, COL4A3, GALNT14, TCIM, NVL, WTAP, CDK2AP1, FZD10, SLC3A1, AQP3, CEBPD, SOX11, MREG, KLHL21, S100A2, RIPK4, UBE2E3, SERPINA1, TNS1, CD40, CP, POSTN, DNAJC7, CRABP2, GNAS,
FOLR1, PDE9A, TSPAN6, HBB, ZFP36L2, RETREG1, CITED2, CYBA, POU2AF1, NES, NNMT, SPTSSA, SCGB2A2, SFN, IGFBP1, TGFB1, VCAN, SINHCAF, DIDO1, SH3TC1, ANPEP, RRS1, THEMIS2, HOXB6, CCNB1,
PYCARD, SDC2, PDE4A, APOB, CCL4, EMP1, IFI30, KLF10, TBC1D9, TFPI2, PARVB, NINJ1, CXCL13, IDO1, PRKCB, TNFSF10, LRP5, IL32, POLR2L, PIEZO1, ACTA1, TBL1X, RBMS1, SOWAHC, NRGN,
CRYAB, CLDN4, CHRDL1, ADCY9, GMFG, KRT15, LMNB1, AFP, KRT17, PRKRA, ENO3, CDA, TRIM13, SPINT1, SMCHD1, BID, TNC, MAGEA6, SLC1A1, HAT1, TACSTD2, APOBEC3B, IL27RA

Down-regulated or lower (241):
LMO4, WBP2, SLC12A2, DKK1, PYCR1, HSD11B1, CTH, TSPAN8, MYOF, RGL1, HSPA5, CTNND2, SPARCL1, FBXW12, ISG15, SLC6A1, CLGN, MNAT1, NAV3, BASP1, REEP1, GABRB1, GATA6, TUBB2B, XK,
GABARAPL2, CXCL3, ACP6, SERPINI1, NUCB2, FUT8, RNF43, IFIT1, SPOCK1, F3, MICAL2, GALNT1, AMACR, HAUS2, ZNF160, MAGED2, HMGCS2, SRPX, MUC2, CST3, ZBTB38, NANS, CHGB, RGS13, MSMO1,
APOD, NAT9, BCAS1, BUB3, ANXA1, ASCL1, PEX6, GATM, TGFBR2, PCSK1N, TSPAN13, KIF14, DNAJC6, HOPX, ENPP2, SERPINE2, SH3YL1, ARHGAP22, ANO10, TMEM14A, QSOX1, DNAJB6, PARP2, INSIG1, SLC25A14,
DNAJB1, EPB41L3, IFIT5, TUBB2A, MAGED1, TIMM22, TRIM36, LGR5, AMIGO2, IGSF1, MYO6, LAGE3, SQSTM1, LY6H, S100B, NAP1L2, HSPA4L, CDS1, NFASC, GTF2H3, STEAP1, PLEKHB1, NDNF, TUBB4B, DCXR,
TCEAL2, AADAC, FAIM2, NUP85, COPA, MSMB, RDH11, HSPA2, SKAP2, EPHB2, MGST3, ATP9A, TM9SF3, TXNL1, ATP1A2, BEX3, RET, MPDZ, TPPP3, SPINK1, RNF167, STX1A, HGS, ALDH3A1, NPDC1,
CYP39A1, HTRA1, CAPRIN2, ABLIM1, MAGT1, UPK1A, SRC, MARCKSL1, ZNF721, NPIPB3, ME1, DNAJA3, SFRP4, SCRG1, NAT1, ETNPPL, ELOVL5, CLCN3, POPDC3, BPHL, PLEK2, ACSL6, GPX2, KIF1A, JPT1,
ENPP4, PRL, PLP1, ARHGAP32, ADAT1, COG5, SCYL3, PTPRD, TMBIM6, DIP2A, PTPRN2, MUC5AC, PID1, LGALS3BP, IFT27, LPXN, THBS4, TUBB3, ATP8B1, TESC, PPOX, PKP2, UBE3C, ERGIC2, ATP6V1D,
ADRB2, MATN2, CANT1, LOXL2, CD200, IFI27, RHOBTB3, DYNC1H1, NCK2, MAPRE2, TFF3, WDR7, SLC16A2, GALNT10, MKRN1, KRAS, VPS35, NDRG4, LGALS4, CHL1, MYRIP, NRIP3, TTLL7, TTYH1, PAQR6,
STAR, TARP, ABCA8, BDNF, HSPA8, TOX, CAPN9, PLXNA2, ALCAM, PRR11, SELE, ATP6V0E2, DIRAS3, WDTC1, SGMS1, CHN2, GPR137B, IFI6, TSPAN5, CEMIP, PMP2, SLC7A11, AQP4, HSD17B7, SORL1,
DRC9, NME7, ATG3, GRN, EPHA4, KRT81, BEX1, GMDS, NCALD, SLC39A14, DYNLL1, MAP7, SORD, TIMP3, SND1, SCG5

Set: Leoidin
